Organism: Homo sapiens
Source: Enrichr library LINCS L1000 Chem Pert
Set type: genes differentially expressed after treatment with a drug or compound
Resource: https://clue.io/

Up-regulated or higher (62):
- CTSZ (cathepsin Z)
- CCT6A (chaperonin containing TCP1 subunit 6A)
- TOX4 (TOX high mobility group box family member 4)
- ABHD2 (abhydrolase domain containing 2, acylglycerol lipase)
- DHRS12 (dehydrogenase/reductase 12)
- CTSB (cathepsin B)
- CTSL (cathepsin L)
- BET1 (Bet1 golgi vesicular membrane trafficking protein)
- NPBWR2 (neuropeptides B and W receptor 2)
- ITPR1 (inositol 1,4,5-trisphosphate receptor type 1)
- MARS1 (methionyl-tRNA synthetase 1)
- CYP2E1 (cytochrome P450 family 2 subfamily E member 1)
- ARHGAP19 (Rho GTPase activating protein 19)
- DDX52 (DExD-box helicase 52)
- ARHGAP6 (Rho GTPase activating protein 6)
- ANXA2P2 (annexin A2 pseudogene 2)
- IDUA (alpha-L-iduronidase)
- ITGB1BP1 (integrin subunit beta 1 binding protein 1)
- BRD3OS (BRD3 opposite strand)
- DECR2 (2,4-dienoyl-CoA reductase 2)
- NCAPD2 (non-SMC condensin I complex subunit D2)
- PLK1 (polo like kinase 1)
- NALF2 (NALCN channel auxiliary factor 2)
- RGS9 (regulator of G protein signaling 9)
- PROM1 (prominin 1)
- NRG1 (neuregulin 1)
- ANAPC5 (anaphase promoting complex subunit 5)
- AMACR (alpha-methylacyl-CoA racemase)
- JAG2 (jagged canonical Notch ligand 2)
- DNAH3 (dynein axonemal heavy chain 3)
- ADD3 (adducin 3)
- RELB (RELB proto-oncogene, NF-kB subunit)
- GNAI3 (G protein subunit alpha i3)
- LSM14A (LSM14A mRNA processing body assembly factor)
- S100A13 (S100 calcium binding protein A13)
- PLEKHH3 (pleckstrin homology, MyTH4 and FERM domain containing H3)
- ANXA2P1 (annexin A2 pseudogene 1)
- ALOX5AP (arachidonate 5-lipoxygenase activating protein)
- EPS8 (EGFR pathway substrate 8, signaling adaptor)
- ABI3BP (ABI family member 3 binding protein)
- CAPN10 (calpain 10)
- PMP22 (peripheral myelin protein 22)
- CHRNG (cholinergic receptor nicotinic gamma subunit)
- NTRK2 (neurotrophic receptor tyrosine kinase 2)
- CUL9 (cullin 9)
- ITSN2 (intersectin 2)
- CLEC16A (C-type lectin domain containing 16A)
- BMAL1 (basic helix-loop-helix ARNT like 1)
- ITGB3 (integrin subunit beta 3)
- VAV3 (vav guanine nucleotide exchange factor 3)
- ST3GAL6 (ST3 beta-galactoside alpha-2,3-sialyltransferase 6)
- ABI2 (abl interactor 2)
- PMPCA (peptidase, mitochondrial processing subunit alpha)
- DKFZP434A062 (uncharacterized LOC26102)
- NOTCH1 (notch receptor 1)
- DNMT3L (DNA methyltransferase 3 like)
- KDM4C (lysine demethylase 4C)
- PTK2B (protein tyrosine kinase 2 beta)
- ICAM2 (intercellular adhesion molecule 2)
- PRAMEF11 (PRAME family member 11)
- HNRNPH2 (heterogeneous nuclear ribonucleoprotein H2)
- MEAK7 (MTOR associated protein MEAK7)

Down-regulated or lower (33):
- ABCB6 (ATP binding cassette subfamily B member 6 (LAN blood group))
- ASPN (asporin)
- BAD (BCL2 associated agonist of cell death)
- BMP1 (bone morphogenetic protein 1)
- C2 (complement C2)
- C2orf72 (chromosome 2 open reading frame 72)
- CCDC170 (coiled-coil domain containing 170)
- CHI3L1 (chitinase 3 like 1)
- CLDN7 (claudin 7)
- CNPPD1 (cyclin Pas1/PHO80 domain containing 1)
- COBLL1 (cordon-bleu WH2 repeat protein like 1)
- DOCK9 (dedicator of cytokinesis 9)
- DPP6 (dipeptidyl peptidase like 6)
- DRAM1 (DNA damage regulated autophagy modulator 1)
- EEA1 (early endosome antigen 1)
- FKBP4 (FKBP prolyl isomerase 4)
- FPGT (fucose-1-phosphate guanylyltransferase)
- HADHB (hydroxyacyl-CoA dehydrogenase trifunctional multienzyme complex subunit beta)
- HEXB (hexosaminidase subunit beta)
- HGF (hepatocyte growth factor)
- IFNA2 (interferon alpha 2)
- KCNJ12 (potassium inwardly rectifying channel subfamily J member 12)
- LARP4 (La ribonucleoprotein 4)
- LPGAT1 (lysophosphatidylglycerol acyltransferase 1)
- MTFR1 (mitochondrial fission regulator 1)
- NCK2 (NCK adaptor protein 2)
- NMT1 (N-myristoyltransferase 1)
- NOP14-AS1 (NOP14 antisense RNA 1)
- PLP1 (proteolipid protein 1)
- PLS3 (plastin 3)
- PLSCR2 (phospholipid scramblase 2)
- TDRD3 (tudor domain containing 3)
- TIMM9 (translocase of inner mitochondrial membrane 9)

Gene list: CPC006 PC3 6H-mk-2206-10.0
